Organism: Homo sapiens
Source: Harmonizome dataset LINCS L1000 CMAP Chemical Perturbation Consensus Signatures
Set type: small molecule perturbation
Association: gene-small molecule associations by differential expression of gene following small molecule perturbation
Measurement: gene expression by L1000 assay

Increased expression (312):
CRHBP, F9, AFM, NRG1, HAO1, GADD45A, F12, KIF26B, PLS3, C8A, SPP2, SLC10A1, GYS2, SLC2A2, C6, CYP2A6, NR1I3, ADAM8, LPAR2, APOF, TM4SF4, KCNJ8, APCS, LECT2, CFHR5,
HGF, FKBP14, FGB, SERPINA10, LPA, CPN1, C8B, IFI16, SNRPF, F11, THBS2, AADAC, SERPING1, CYP2D7, EXOC6B, EPHB4, CCL16, DDX1, PON1, SLCO1B1, CYP2C9, SLC43A3, TBCA, WNT2B, AKR1C4,
NDUFA6, TNFRSF8, CYP1A2, CETN3, KNG1, GCKR, MRPL33, TXNL4B, ANGPTL3, ADH1B, FCN3, HYAL1, SHBG, CYP3A4, LAMB1, AOC3, HSD17B6, ESF1, SPARC, BCHE, MASP2, ADH1A, PLG, ASPN, CFHR4,
SLC27A5, CPB2, TAF1, CCR4, ITGA1, CPN2, NOL11, SLC34A1, SIRT4, G6PC1, SMG1, PEX5L, COL3A1, SERPINC1, NSA2, DESI1, CCDC144A, RNPS1, AGXT, UFSP2, CFHR2, CCDC198, PPWD1, BAAT, MBL2,
SLC22A1, IL36G, CCL7, CYP39A1, TMOD2, CYP2B6, VPS72, TRIB3, HPR, MAGOHB, RBX1, AMACR, AGGF1, LUM, PDE6H, VTN, CSNK1G3, OTC, BHMT2, ELOVL6, AP4E1, AQP9, CLSPN, FAM13C, CYP2C8,
IRAK3, DHFR, DPYS, PRKG1, IL26, EMC7, CLEC1B, SERPINA4, PSMA3, TMED10, SKAP1, ABCA6, MAML3, VIP, KNL1, N4BP1, ZNF81, PLCL1, F13B, FETUB, PCGF3, ADH6, NCOA3, KCNA3, KHDRBS2,
PPP1CB, MCF2L2, RAD21L1, PDPR, CYP4A11, SH3TC2, PAH, POSTN, MRPL22, CLPX, LAMTOR5, TSPAN2, COLEC10, SOX30, HINT1, C9, UNC93A, SDS, DERA, TAF9, IL9R, USP16, PTPRK, IKZF3, PSMA5,
TNFSF8, CALB1, RS1, LMCD1, RGS5, MRPL35, SLC38A4, BGN, EMILIN1, MRPL39, H2AZ2, TDO2, DOK5, CHRM3, TCF21, TEX12, MTTP, UIMC1, MAB21L4, NABP1, UGT2B4, FMO3, NDUFS4, COX7C, RAP1A,
ZNF345, PROZ, LRP6, SAA3P, SLC16A7, SMTN, ALDH8A1, SNRPB2, CYP2E1, EIF3J, WWC2, GABRA5, MTREX, PITPNB, TFR2, MRPL16, ETV6, CDH13, ACTR10, MS4A2, CD47, ABCC9, ST3GAL6, SNRPB, NDUFB6,
BHMT, MKKS, NOAZFP, MRPL46, ORM1, STK4, ELOB, ITIH1, OPRM1, CYSLTR1, C4BPA, PURG, SLC22A7, PDCD5, PAFAH1B1, SULT2A1, TAF13, APOH, TMEM258, C7, NOX3, ELK4, KDM8, MAN1A2, FAM66D,
PLA2G2F, TPP2, MYH11, NEDD4, SLC2A5, PROC, ZNF814, INHBC, CCND2, C8G, SNX1, ASH1L, ALG5, UPB1, VGLL3, RASL12, HGFAC, TNS1, MAT1A, HOXA2, PLSCR4, AKR1D1, ADRA1D, OR6A2, TBR1,
GRIK3, SDHB, CLEC2D, SLCO1B3, PAX4, HTR2B, CYP3A7, RAB23, GCM1, ARID3A, DUSP11, ARHGAP24, LARP4, IL33, MN1, PFDN2, CCND1, PTCD2, UBE2D2, PRDM11, F2, DSG3, ERC1, DBF4B, XRCC4,
IDH3B, F5, HABP2, FEZF2, CYP3A43, CYP4F2, CLEC4E, ATXN1, NID1, ZNF80, SPOCK3, BPTF

Decreased expression (207):
FIG4, RNASET2, GPRC5D, KIF5C, SLC29A3, SLC25A1, USP11, ZSCAN18, VSIG10, PPP1R7, CDK16, EIF4A1, ALAS2, SLC35A2, MTHFD2, AHSP, MCOLN3, VPS9D1, NFKBIA, MCM9, ELAPOR1, CA11, PRKAR2B, TPK1, TTC19,
SNF8, CAMK1, DMTN, MYCL, WHRN, GPX4, NELL2, GIT1, IRF1, HMGN3, HLA-F, CD83, TTLL3, MAZ, RENBP, RTN1, LYRM9, PRLR, NAAA, KYNU, IGLL1, KIF22, CS, CCDC92, GPR137,
MLYCD, HPS1, DPY19L1P1, SLC48A1, TNFRSF11A, PEX6, MPPE1, TM7SF2, PLXNA3, NLRP2, TNFSF13, CTPS2, KIAA0513, SCUBE2, BIN3, CXCR4, FRAT1, CD160, ERAL1, PIERCE1, ALDH5A1, TSR2, CAMK2B, TSPYL1, HLA-C,
EPB42, HMGN2, B3GNT4, ALOX15, ZCWPW1, ARF5, NDUFB11, SERTAD3, TRAFD1, S1PR2, CCNJ, CD209, ARHGEF9, DALRD3, SRD5A1, BEGAIN, ITM2B, COX15, GPRC5B, ZNF862, AGAP1, MAPK13, PAFAH2, TMEM8B, RETREG2,
IGSF1, KCNA4, DHRS2, STK25, GEMIN8, CAMTA1, KEL, RPL28, CUL9, DOCK3, CIT, DXO, ANKZF1, PCNX2, CNPPD1, PRSS16, CHMP4A, EXOC3, HCP5, RPL13A, ADCK2, SLC16A6, ZNF764, RPL6, MARCHF2,
AKR1B1, ZNF175, TCIRG1, FDFT1, KAZALD1, ATP9B, LEF1, SFMBT1, VRK3, CRTAM, TMEM243, EGOT, SERHL2, GPR143, PIP5K1C, WARS1, INPP4A, EDA, PASK, SMARCD2, ALPG, ARHGAP44, HLA-DMA, ZNF358, PAMR1,
MAP2K3, PF4, CNNM2, ASAH1, TBX19, PARP12, FGD1, FRAS1, CA5BP1, CFAP410, KLRD1, NINL, RNF186, YBX2, NEURL1, PAK3, TPSG1, TBC1D13, TTC39A, RPS6, GALC, MAP2K6, AP1G2, RHD, WRN,
RNF41, EN2, ATOH1, CD72, MANBA, FBXW4, CTNS, CD1C, TARP, CD8A, CPNE3, SYT1, ABHD14A, TMEM127, BCL7A, FGF17, ABCF3, CRYBB3, ZNF211, TSNAXIP1, GRN, LAMA1, WDR25, PPP2R1A, RAPGEFL1,
POGLUT1, CCL17, C1orf115, EPHX1, ZNF556, RNPEP, LYPD3

Gene list: BRD-K18601936
